Organism: Homo sapiens
Source: Enrichr library RNAseq Automatic GEO Signatures Human
Set type: genes differentially expressed between conditions of a GEO RNA-seq study

Up-regulated or higher (250):
RAB43P1, STXBP1, HYAL3, DDAH2, TECR, H4C15, TMEM154, MLF2, EBP, CDHR1, TMEM170B, FGFR4, DBIL5P, MICB, GMNC, GLRX, BFSP1, INO80C, MTHFR, APOC1, SH2B2, CTSL, RP11-540D14.8, ELOVL5, QPCTL,
ITGAX, RP11-443P15.2, ACACA, HMOX1, LYNX1, ECM1, E2F8, RP11-512M8.5, OAS1, CFI, OSGIN1, THEM6, RAPGEF5, LCN10, NPC2, PI16, SEPTIN6, PEDS1-UBE2V1, PCSK9, HPSE, EMP3, SLFN11, HSF2BP, PEDS1, HSD17B12,
CFP, PFKFB4, CYP51A1, SLCO4C1, ERG28, H2AC25, CYP2D7, PLEKHO2, ANK2, HSP90AA2P, ACSL3, TCF20, DERL3, HCG9P5, MID1IP1, SCUBE1, CD46, SREBF2, MGST1, RP11-651P23.4, CRISPLD2, SCML1, KCNN3, NPC1, IFIT3,
FADS2, CENPI, SLC25A1, SLC7A8, NEU1, RP11-727A23.1, TCN2, MYL4, FDPS, HMGCS1, OAS2, NUDT8, PTENP1, ACOT1, PCDHGA10, RP5-850E9.3, SREBF1, S100P, BRICD5, LGMN, ASAP3, KASH5, LRRC17, SCARB1, LPAR5,
PDGFRB, PNPLA3, P3H1, MSMO1, ACLY, MUC4, ACSS2, ME1, SLC2A6, DHCR24, NSDHL, PTP4A3, KLF4, PRICKLE4, MVD, WIPI1, LSS, SCD, G6PD, PCYT2, ALDOC, PLVAP, PLA2G3, FRMD3, IDH1,
ENDOD1, TP53INP2, SCN9A, RP11-235E17.2, A2M, DLL1, KIF1A, ANKRD35, HSD17B14, OSMR, SV2A, LHX6, LIPA, PGP, UCP2, GDPD5, IDI1, GGT7, RP5-994D16.12, DHCR7, DIPK1B, ALDOA, IL4I1, DOK5, GDF3,
OASL, TSC22D3, ACAT2, FGR, IGSF8, MVK, PRX, IGFBP5, ITGA10, SFN, KRT19, TXNDC16, FLVCR1, RNASE1, UNC13A, NPR1, SQLE, SLC12A8, IL21R, SEPTIN5, FADS1, IL1R1, HES6, HMGCR, HSD17B7P2,
TLR9, CLSTN3, BIN1, RDH11, PIK3R3, ANKRD9, DBI, FABP3, MICA, BHLHE40, PGD, SLC20A1, RP11-903H12.5, LIPG, TM7SF2, PIK3IP1, LRP8, LPIN1, CFAP161, KLF2, LBHD1, TKT, ST8SIA6, PANK1, SMIM10L2B,
WT1, RAET1G, SELP, LMOD1, CYB5B, FAM167B, CUTA, CNN3, DNASE1L1, IFIT1, MMAB, RP11-211G3.2, PRADC1, GPR183, CCDC69, CCN3, FLRT3, CIDEA, RP11-1070B7.1, JPH4, PLA1A, TUBB2B, LDLR, GSTT2B, CIC,
HTR1D, INSIG1, HSD17B7, DVL2, FASN, AKR1C1, RGS7BP, STARD4, NCF2, TIMP4, LPCAT3, ST3GAL5, RP11-864I4.1, FREY1, FDFT1, SC5D, TMEM97, PCDHGA11, LIPE, IFIT2, TRIB2, ACSL5, ORAI3, KCNN4, PCYOX1

Down-regulated or lower (250):
TMEM198B, CDK1, RTEL1, KCNN2, SLC6A15, PSG1, MSMP, FOXM1, EDN1, TMEM82, UACA, GOLGA6L4, LRATD2, MAD2L1, ALG1L13P, FAHD2CP, TMEFF1, STARD13, KIAA0040, RANBP17, AMTN, ZDHHC23, MATN2, CFAP46, ZNF334,
CLEC4M, ZNF117, RINL, PPT2-EGFL8, CTD-2135J3.4, RHBDF2, ZNG1E, TRIP13, GPRIN3, SUCNR1, PLAU, AC138035.3, ANGPT2, NEK10, CDC20, ZWINT, ATR, AXL, SPTA1, PBK, KIF20B, PTPRS, PGF, CLDN7, FMNL1,
CHRNA1, ARHGAP18, HMGA2, PDE7B, P4HA3, SLC7A2, ZNF33B, RPSAP52, PPP1R3B, BIRC5, ABC14-864958H18.2, TNFRSF11B, NHS, TSLP, ABCA9, ARL2-SNX15, TRBC2, PDGFB, RP4-740C4.5, ACSM3, SHCBP1, NDC80, SRPX2, CDSN, MYO6,
ESM1, ITGBL1, EVI2B, KIF28P, SNCAIP, DRP2, PIM3, BUB1B, RPL9P29, IAH1, RFX3, ABCA4, SLC4A7, GVINP1, FABP5, FAM86B3P, RFESD, FABP4, AC112198.1, RP1-4G17.5, DPY19L3, NOXA1, AC010547.9, KRT80, CCDC188,
GTF2H2B, BBS1, AURKB, ACY1, RP11-27I1.4, CHST1, FBN2, CLDN11, COL24A1, GNG2, LXN, RP11-514P8.6, OCIAD2, RP11-1223D19.1, ZNF239, AC004967.7, HS6ST2, SNAPC1, METTL27, SLC2A1, CPA3, ZNF618, PTPN22, F2RL1, HHIP,
TRIM66, NEK2, TOP2A, COL21A1, TNFRSF10C, KIF20A, PPM1H, MYO5B, RP11-187C18.3, MEIS3P1, GRAPL, TRAF5, UBE2C, CTD-3199J23.6, MYLK2, TMC1, LIMS3, LIMD2, FILIP1, DHRS12, TK1, ME3, RPL13AP7, MKI67, LRRC36,
NUF2, CXCR4, BMP2, MEIG1, GYS1, MAML3, ERV3-1, MSH5-SAPCD1, SLC4A3, DIO2, RASSF2, SAMD12, TECTA, LAMA2, IFNE, DPY19L2P4, RP11-432I13.6, NLRC3, CDC42EP3, NMT2, PDE4B, CTHRC1, DEPP1, JPH3, BUB1,
ART4, ATP5F1AP10, RASGRP2, MMP10, AC004837.3, CSF2, AL513412.1, RP11-281O15.7, DENND11, LNP1, CIT, RBM24, LIMS4, TBC1D8, KRT7, EIF2B2, LRRIQ1, ABCA6, RP11-62J1.3, C20orf204, AQP7, RPGR, MISFA, ATOH8, CPNE7,
PTGIS, HLX, GAB1, NCAM2, TRA2A, TVP23C-CDRT4, SYS1-DBNDD2, PGM2L1, SUSD5, DENND2B, CCDC136, DLGAP5, RP11-454L9.2, AC108938.5, NOX4, RNF19A, RP11-577H5.5, SKA3, KCND2, CSF3, CLEC1A, TMEM71, PLXNA4, KIF15, NEGR1,
RP11-756A22.7, OR7E13P, RP11-472B18.1, LOC100421166, KIT, PRDM1, KIF2C, ASPM, PLA2G4C, MPP4, CTD-3088G3.8, IQGAP3, SMIM11B, DNAH5, COLQ, C10orf55, TMEM144, TFPI2, MTCO3P12, RMI2, NFKBIZ, EIF2S2P4, CCL14, CST1, MATN3

Gene list: Srebp2 Overexpression Umbilical Vein GSE121782 1
Study: GSE121782
